Pentamidine (isethionate)_A-172
Homo sapiens, Harmonizome dataset Tahoe Therapeutics Tahoe 100M Perturbation Atlas

Pentamidine (isethionate) perturbation in A-172 cell line (Tahoe Therapeutics)

Set type: drug perturbation
Association: gene-drug perturbation associations by differential expression of gene following drug perturbation
Measurement: gene expression by RNA-seq

Increased expression (100):
IGFBP3, VIM, B2M, COL8A1, AKAP12, ABCA1, SERPINE1, DLG1, TRIO, ADAMTS6, MARCKS, HSP90AB1, ELL2, HSP90B1, ABL2, TMSB10, MT2A, ZFP36L1, FTH1, DCLK2, SOX9, HILPDA, P4HA2, GARS1, TMSB4X,
CD109, RAI1, RABGEF1, ZEB1, GBE1, VEGFC, IGFN1, MMP12, KCNQ5, GULP1, ANXA1, EZR, DDIT4, EEF2, TANC2, COPA, RND3, PLOD2, POLR2A, PIEZO1, EGFR, S100A10, ETS1, PPP1R15A, KLF7,
FTL, ADAM9, COQ10B, RNF169, TRA2A, FBXO11, RAB18, IL1RAPL1, MBNL2, NEDD4, GADD45B, BASP1, CDH13, SLC8A1, MSI2, FAM107B, KDM5B, UBE2R2, FAM13A, CRIM1, MRPS6, BIRC6, HDAC9, JUN, ATP1B1,
MMAB, ACBD3, DYRK1A, FNBP1L, ADM, CD55, FAM193B, RBFOX2, LOC102724023, SLC5A3, GALNT1, ZBTB7C, ESCO1, PABPC1, GPBP1, RNF11, SLC16A1, BHLHE40, SLC39A11, CALM1, IFITM3, GRB10, MTCL1, RSRC2, AKT3

Decreased expression (100):
DCBLD2, PODXL, SPARC, GAPDH, CD44, PLAT, FBN1, FNDC3B, STAT1, NDRG1, SPTBN1, HSPA5, FSTL1, NAV1, RHOBTB3, COL3A1, MAP1B, MX2, CLTC, EIF4G2, COL5A1, NUCKS1, CTSB, GNB4, ADAR,
FBXL7, LAMC1, SMYD3, BMPR2, HNRNPU, YWHAZ, CENPF, PARP14, SFTPA2, AHNAK, GLG1, ECM1, USP34, NAV2, ACTG1, SBF2, HNRNPA2B1, HIP1, SVIL, NAP1L1, ATP13A3, STC1, CDK6, ITGA2, ACTR2,
SMG1, SPTAN1, MDM2, TUBB4B, POTEF, CD59, MAP4, IFIH1, HNRNPK, ZNF217, IGF2R, ANXA2, RUNX1, RIGI, ANXA4, SAMD9, MYH9, BACE2, FLNB, IRF2BP2, TPT1, RPS24, IPO9, LOXL2, LRRFIP1,
HIVEP2, PKM, TLE4, RPS2, AP2B1, ANTXR1, WARS1, ASPM, LHFPL6, TAGLN2, ITGA3, ATRX, ITGB1, FER, BNIP3L, MTDH, SNX14, HLA-C, ANKRD36, TNIP1, IFIT3, PSD3, SQSTM1, ASAP1, ANTXR2
